Organism: Mus musculus
Source: KEA3, kinase perturbations GEO library
Content: genes that change after a single kinase is perturbed (GEO study)

Genes (259):
Atp5mj, 2410002F23Rik, Acaa2, Aco2, Actg1, Actr3, Adipoq, Ahcyl1, Amy1, Amy2a5, Anpep, Anxa11, App, Arf4, Arhgap45, Arhgdia, Arhgdib, Atf5, Atp1b3, Atp5f1a, BC026585, BC094435, Bop1, Bri3, Nhsl3,
Ca3, Capn3, Casp7, Ccl21a, Ccni, Cd164, Cd3e, Cd52, Cd53, Cd79b, Cd9, Chd4, Cidea, Cirbp, Clpp, Cnbp, Cog6, Cox6a1, Cox7a2, Cpt1a, Crisp1, Crisp3, Cryl1, Cst3, Ctbp1,
Ctsd, Ctse, Ctsk, Cyp2b10, Cyp2e1, Cytip, Ddit4, Ddx5, Dnaaf10, Dpcd, Dsp, Edem2, Eef1a1, Egf, Egfbp2, Egln2, Ehmt2, Eif3c, Eif5, Epn1, Etv4, Fabp4, Fdft1, Fscn1, Gabarap,
Gimap4, Gltp, Gm10154, Rps18-ps6, Gm10845, Gm11847, Gm15772, Ighv1-74, Gm4736, Gm6570, Gm9222, Gnb2, Gpr12, Gpx3, Gstz1, H2ac6, H3f3a, Hcfc1r1, Hcn2, Herpud1, Hif1a, Hint2, Hnrnpl, Hp1bp3, Hsd11b1,
Hsd17b4, Hspd1, Iars1, Ifi27l2a, Igf1r, Igh-VJ558, Ighg1, Ighm, Ighv1-54, Igkc, Igkv4-59, Igkv4-91, Il27ra, Inpp5j, Irf9, Itm2b, Ivns1abp, Jchain, Jund, Kcnn4, Klk1, Klk1b1, Klk1b11, Klk1b16, Klk1b21,
Klk1b22, Klk1b26, Klk1b3, Klk1b4, Klk1b5, Klk1b8, Klk1b9, Kng1, Lamc2, Laptm4a, Lck, LOC100046359, LOC381765, Lpl, Lpp, Lrwd1, Lsm3, Ltb, Macf1, Man2b1, Mcfd2, Med22, Mfge8, Mknk2, Mmp14,
Mob2, Ms4a1, Msn, Mt3, Mtch2, Mthfd2, Mthfs, Mtv43, Myh9, Ndufs1, Ngf, Nop10, Nr1d1, Nr1d2, Nudt4, Or13j1, Osbp, Pabpc1, Pcbp2, Pcgf2, Pck1, Pck2, Pdcd4, Pdha1, Pdk4,
Pip, Plet1, Pnpla2, Pold2, Ppp1cb, Ppp1r15b, Ppp2r5c, Prdx3, Prnp, Prss30, Psat1, Psma3, Psmg3, Rac2, Rae1, Rars1, Rbfox2, Rbm18, Rgcc, Rnasek, Rnf167, Rnf181, Rpl13, Rpl21, Rpl3,
Rpl5, Rpl7, Rplp0, Rps15a, Rps17, Rps24, Rps26, Rps27rt, Rps6kb2, Rps7, Rsrp1, Rtn3, S100a1, Scd1, Scgb1b27, Sdhd, Septin7, Serp1, Serpinb6a, Sf3b3, Sf3b6, Sgk1, Shisa5, Shroom3, Slc12a2,
Slc3a2, Slc61a1, Slc7a5, Smap2, Mucl2, Srp9, Srsf2, St6galnac1, St6galnac2, Stx7, Sun2, Taldo1, Tbc1d10a, Tef, Tm9sf2, Tmod3, Tmsb10, Tob1, Tom1, Tpm4, Tpt1, Trappc10, Trav9d-3, Trib3, Tsc22d1,
Tug1, Uba5, Unc13b, Uqcrb, Uqcrc2, Vps54, Wdr1, Ywhab, Ywhag

Set: ATM DEFICIENCY MOUSE GSE2118 SAMPLE 796
